Organism: Rattus norvegicus
Source: Enrichr library DrugMatrix
Set type: genes differentially expressed in rat or human cells and tissues after a compound
Resource: https://ntp.niehs.nih.gov/drugmatrix/

Up-regulated or higher (291):
Aadat, Abhd8, Abtb2, Acaa2, Adh1c, Adora3, Auh, Akap4, Alas1, Aldh6a1, Alpk3, Amfr, Ankrd13c, Anxa1, Arf4, As3mt, Asic3, Atf3, Atp1a3, Atp1b1, Atp5f1a, Atp6v0b, Atp6v1f, Baat, Bach1,
Banf1, Bdh2, Brk1, Btg2, C5h1orf210, Capn15, Ccn2, Ccng1, Cct2, Cdc50a, Chpt1, Chst10, Churc1, Ciao2b, Cib1, Cisd1, Clpx, Clta, Cmbl, Col4a5, Commd6, Cox7b, Cpeb4, Crb3, Creld2,
Crem, Cryz, Cstb, Cxcl10, Cxcl11, Cyp1a1, Cyp1b1, Cyp2e1, Dapk1, Dars1, Ddx27, Decr1, Defb1, Dennd6a, Dnaja2, Dnajb9, Dusp11, Dusp2, Eef1b2, Eif2s2, Eif3h, Eif4a1, Elovl1, Ephx2, Erlin1,
Esd, Etfb, Faap24, Farsb, Fbxo22, Fbxo9, Fcho2, Foxa3, Fth1, Fzd5, G0s2, Gabarap, Gadd45a, Gchfr, Ghdc, Gldc, Glod5, Glrx3, Glul, Glyatl2, Gnpnat1, Gpha2, Grhpr, Grpel1, Gsta3,
Gstp1, Hadhb, Hdip1, Herpud1, Hif1a, Hmga2, Hmgb1, Hopx, Hprt1, Hrg, Hrk, Hsd17b10, Hspa5, Hspa8, Hspe1, Hypk, Ibsp, Icam2, Id2, Ifrd1, Inhbe, Inmt, Isca2, Ivns1abp, Katnbl1,
Kcna2, Kgd4, Kmt2b, Kti12, Lage3, Lamb1, LOC690109, Lrpprc, Luc7l2, Lypla1, Lyz2, Mag, Manf, Map2k5, Mcrip2, Mef2a, Mgat3, Mgp, Mif, Mmp2, Mob4, Mrpl41, Mrpl53, Mrps28, Mrps5,
Mtus1, Mtx2, Nat8f3, Ndufs2, Ndufs6, Ndufv2, Nfe2l2, Nlgn2, Nme2, Nop10, Npc2, Nptxr, Nr1h4, Nsdhl, Pabir1, Papss1, Park7, Pcbp4, Pck1, Pcsk7, Pdcd2, Pdcd6ip, Pebp1, Pecr, Perp,
Pfdn1, Pfdn5, Pip5k1c, Pkd2, Pklr, Plat, Pld2, Plrg1, Popdc2, Ppcs, Ppm1f, Ppp1r36, Ppp2cb, Ppp4r3a, Prph, Prpsap2, Psmb4, Psme1, Ptcd3, Ptgds, Pth2r, Ptpn7, Pts, Pxmp2, Pxmp4,
Rai14, Ran, Rarres2, Rbis, Rbm3, Rbp1, Rhoc, Rida, Rin2, Rpl13a, Rpl29, Rpl32, Rpl35a, Rpl39, Rps17, Rps20, Rps3a, Rps5, Rps7-ps20, Rps8, Rrp7a, Rsrc2, S100a10, S100a4, S100b,
S100g, Sar1b, Sars1, Scn4a, Sdhd, Selenof, Selenoh, Selenop, Serpini2, Sert1, Sft2d1, Shmt2, Slc25a25, Slc25a33, Slc9a3, Slpi, Smad5, Smim26, Snrpb, Snx5, Son, Spon2, Suclg1, Sult1c2a, Tacr1,
Tagln2, Tbca, Tceal8, Tgoln2, Timm10, Timm21, Timm8a1, Tmed7, Tmem11, Tmem147, Tmem205, Tmem208, Tmem252, Tnf, Tnfrsf12a, Tomm20, Tpt1, Trpm7, Tsc22d3, Ubl3, Ugdh, UGT1A6, Umod, Uqcc2, Uqcrh,
Usp2, Utp3, Vdr, Vegfa, Vipr1, Vmp1, Vps51, Vps72, Washc3, Wfdc2, Ythdf3, Ywhae, Zc3h15-ps3, Zfp638, Zfp746, Zwint

Down-regulated or lower (309):
Abhd14b, Abhd17c, Acadl, Acadm, Acox1, Acsm2, Acss2, Acta2, Acy1, Acyp1, Adi1, Agrn, Agxt2, Ahcy, Ak3, Akr1a1, Akr7a3, Alb, Anapc5, Anpep, Anxa5, Ap2m1, Apcs, Apoe, Arl2bp,
Arpin, Aspg, Atp5f1d, Atp5mc2, Atp5mc3, Atp5pb, Atp5po, Atp6ap2, Atp6v1a, Atrnl1, Babam2, Bckdhb, Bckdk, Bkgd, Bri3, Bsg, Btbd1, C18h18orf32, Camk2n1, Canx, Casr, Cavin3, Cbs, Cbx6, Ccdc47,
Cd2bp2, Cd63, Cd74, Cdc42, Cdipt, Ces1c, Cfl1, Cisd3, Clk2, Cltrn, Cndp1, Coa5, Col4a1, Comt, Copa, Copb2, Copg1, Cops6, Cox19, Cox5a, Crtap, Crym, Ctbp1, Cth, Ctsd,
Ctsh, Cuta, Cx3cl1, Cxcl12, Cxxc5, Cycs, Cyp51, Dao, Dek, Dnajc3, Dnpep, Dpp4, Dstn, Dusp3, Eef2, Egf, Emc10, Entpd4, Epcam, Espn, Ethe1, Fads1, Fahd1, Fahd2a, Fastkd2,
Fbln5, Fbp1, Fbxw11, Fmo1, Fmo3, Furin, Fxyd2, Galnt11, Gatm, Gc, Gclc, Gclm, Ggh, Gnptg, Gpx3, Gsta2, Gstt3, Gucy1b2, H1f0, Haao, Hao2, Hipk1, Hmgn1, Hnmt, Hnrnpm,
Hp1bp3, Hsbp1, Hsd11b2, Iah1, Idh3g, Igfbp2, Igfbp5, Jagn1, Kat2b, Kctd6, Khk, Pnp, Lamp1, Lamtor1, Ldha, LOC103690178, LOC302085, LOC685548, Lrp2, Macrod1, Macroh2a1, Mccc1, Med25, Memo1, Micos10,
Mogs, Mpnd, Mpp1, Mrfap1, Mrpl16, Mrpl17, Mrpl28, Msmo1, Mtarc2, Mxd4, Myh9, Ndrg1, Ndufa3, Ndufb10, Nedd4, Nek7, Nfib, Nherf1, Nipsnap1, Nit1, Nnt, Nop53, Npm1, Nr2f2, Nrep,
Nudt16l1, Odc1, Osbpl9, Osgin1, Oxa1l, P4hb, Pah, Pccb, Pdia3, Pdk2, Pgam1, Pgap6, Pgk1, Pgrmc1, Phb2, Pkp2, Plekhb2, Ppp1cc, Ppp1r1a, Ppp2r1b, Prdx1, Prdx2, Prodh2, Psma1, Psma4,
Psmd12, Psmg1, Psph, Ptger3, Pttg1ip, Pyroxd2, Rab11b, Rab29, Rab6a, Rack1, Rap1gap, Rbpms2, Retsat, Rfk, RGD1561181, RGD1564906, RGD1565889, Rhbdf1, Rnasek, Rnf10, Rnf5, Rnpep, Rpl10, Rpl10a, Rpl12,
Rpl23, Rps11, Rps19, Rpsa, RT1-Da, Samm50, Scnm1, Sdcbp, Sdhb, Selenbp1, Sephs1, Serp1, Serping1, Setd3, Sf3b2, Sft2d2, Sgta, Slc19a1, Slc22a12, Slc22a18, Slc22a2, Slc25a10, Slc25a3, Slc25a30, Slc27a2,
Slc29a3, Slc37a4, Slc38a2, Slc39a8, Slc3a1, Slc3a2, Slco1a1, Smndc1, Smpd1, Snx3, Sod1, Sod2, Sostdc1, Sparc, Spp2, Sptbn1, Srp68, Srsf5, Sumo3, Sypl1, Tcp1, Tff3, Tgm2, Thada, Thnsl2,
Timcc, Tln1, Tmbim6, Tmed2, Tmed9, Tmem14c, Tmem256, Tmem50a, Tmem50b, Tmlhe, Tns1, Tpcn1, Tpm4, Tprg1l, Tram1, Trim35, Tspan3, Tst, Tuba1b, Tubb4b, Txn1, Uap1l1, Upb1, Use1, Vdac2,
Vps11, Wbp2, Wnk4, Xpo7, Xylb, Zfand6, Zfp36l1, Zfp36l2, Znrf1

Gene list: Sodium Arsenite-10 mg/kg in Saline-Rat-Kidney-0.25d
